Organism: Homo sapiens
Source: Harmonizome dataset Tahoe Therapeutics Tahoe 100M Perturbation Atlas
Set type: drug perturbation
Association: gene-drug perturbation associations by differential expression of gene following drug perturbation
Measurement: gene expression by RNA-seq

Increased expression (100):
ERBB2, MDM2, VMP1, ELOVL5, PPM1D, KAZN, FBXL20, HSPA8, TRAPPC9, NCOA3, TENM2, HIF1A, CCNL1, ABTB2, SMAD3, WWOX, NAMPT, LGALS12, MSI2, PTPN1, BCAS3, PARD3B, EXT1, MED13L, LRP1B,
GSE1, SHANK2, MICAL2, ARID5B, RPS6KA5, PMEPA1, TIGAR, ACSL3, FOXN3, DENND1A, FNDC3B, ASAP1, DIP2C, UNC13B, EEF1A1, PPP6R3, SUSD6, MYO10, TMEM178B, B4GALT5, SLC24A3, TNFRSF10B, EXOC4, RPS2, NCOA7,
IMMP2L, WWC1, CTNND2, ICAM1, FAM168A, SLC22A23, PCGF2, GPHN, GPC6, TRPC4AP, HSP90AA1, EMSY, POLR2A, AUTS2, PIK3R3, YPEL2, CUX1, MACROD1, PRAG1, TBC1D5, FBXO32, OLA1, AGFG1, RNF19A, TOP1,
LUC7L3, PGR, PRLR, SRPK2, PTPRG, PBX1, XPC, XPO1, SLC20A1, DHX40, SDK1, PNN, YAP1, TP53INP1, CEMIP2, NR4A1, GREB1, TFRC, RERE, KDM6A, CTNNB1, RORA, ELF3, NPLOC4, SEC16A

Decreased expression (100):
- ZMYND8 (zinc finger MYND-type containing 8)
- RPL19 (ribosomal protein L19)
- RPL23 (ribosomal protein L23)
- CATSPERB (catsper channel auxiliary subunit beta)
- SCD (stearoyl-CoA desaturase)
- ACACA (acetyl-CoA carboxylase alpha)
- GAPDH (glyceraldehyde-3-phosphate dehydrogenase)
- ASPH (aspartate beta-hydroxylase)
- ACSS2 (acyl-CoA synthetase short chain family member 2)
- YWHAB (tyrosine 3-monooxygenase/tryptophan 5-monooxygenase activation protein beta)
- RIMS2 (regulating synaptic membrane exocytosis 2)
- ACTG1 (actin gamma 1)
- LPP (LIM domain containing preferred translocation partner in lipoma)
- PGK1 (phosphoglycerate kinase 1)
- LDHA (lactate dehydrogenase A)
- TRPS1 (transcriptional repressor GATA binding 1)
- CEP250 (centrosomal protein 250)
- CLTC (clathrin heavy chain)
- CALM1 (calmodulin 1)
- TBL1XR1 (TBL1X/Y related 1)
- ERO1A (endoplasmic reticulum oxidoreductase 1 alpha)
- KRT19 (keratin 19)
- ENO1 (enolase 1)
- YWHAZ (tyrosine 3-monooxygenase/tryptophan 5-monooxygenase activation protein zeta)
- OSMR (oncostatin M receptor)
- RAB22A (RAB22A, member RAS oncogene family)
- IL1RAPL2 (interleukin 1 receptor accessory protein like 2)
- PABPC1 (poly(A) binding protein cytoplasmic 1)
- POTEF (POTE ankyrin domain family member F)
- CCND1 (cyclin D1)
- ZBTB20 (zinc finger and BTB domain containing 20)
- LRRFIP1 (LRR binding FLII interacting protein 1)
- ATP1B1 (ATPase Na+/K+ transporting subunit beta 1)
- PATJ (PATJ crumbs cell polarity complex component)
- TMSB10 (thymosin beta 10)
- RARRES1 (retinoic acid receptor responder 1)
- CCNI (cyclin I)
- AHNAK (AHNAK nucleoprotein)
- LMAN1 (lectin, mannose binding 1)
- SBF2 (SET binding factor 2)
- PTMA (prothymosin alpha)
- SLC38A1 (solute carrier family 38 member 1)
- ZNF652 (zinc finger protein 652)
- TMEM123 (transmembrane protein 123)
- LIMCH1 (LIM and calponin homology domains 1)
- MIPOL1 (mirror-image polydactyly 1)
- ABCC3 (ATP binding cassette subfamily C member 3)
- ITGA3 (integrin subunit alpha 3)
- HSP90B1 (heat shock protein 90 beta family member 1)
- KRT18 (keratin 18)
- NDRG1 (N-myc downstream regulated 1)
- LOC112694756 (uncharaterized LOC112694756)
- KRT7 (keratin 7)
- FADS2 (fatty acid desaturase 2)
- RAB7A (RAB7A, member RAS oncogene family)
- TPM4 (tropomyosin 4)
- FOXO3 (forkhead box O3)
- NCOA6 (nuclear receptor coactivator 6)
- ST3GAL1 (ST3 beta-galactoside alpha-2,3-sialyltransferase 1)
- SP100 (SP100 nuclear body protein)
- TMSB4X (thymosin beta 4 X-linked)
- SETD5 (SET domain containing 5)
- CANX (calnexin)
- TOM1L1 (target of myb1 like 1 membrane trafficking protein)
- RPL35A (ribosomal protein L35a)
- S100A6 (S100 calcium binding protein A6)
- INTS6 (integrator complex subunit 6)
- TANC2 (tetratricopeptide repeat, ankyrin repeat and coiled-coil containing 2)
- TMC5 (transmembrane channel like 5)
- MYL12A (myosin light chain 12A)
- GLCCI1 (glucocorticoid induced 1)
- S100A9 (S100 calcium binding protein A9)
- GNB1 (G protein subunit beta 1)
- ITGB1 (integrin subunit beta 1)
- S100A14 (S100 calcium binding protein A14)
- RPS6KA3 (ribosomal protein S6 kinase A3)
- KRT8 (keratin 8)
- CYP51A1 (cytochrome P450 family 51 subfamily A member 1)
- HSPA5 (heat shock protein family A (Hsp70) member 5)
- MLLT6 (MLLT6, PHD finger containing)
- TTC6 (tetratricopeptide repeat domain 6)
- SRCIN1 (SRC kinase signaling inhibitor 1)
- PARP14 (poly(ADP-ribose) polymerase family member 14)
- ATXN1 (ataxin 1)
- P4HB (prolyl 4-hydroxylase subunit beta)
- AHR (aryl hydrocarbon receptor)
- DSTN (destrin, actin depolymerizing factor)
- TPT1 (tumor protein, translationally-controlled 1)
- BAIAP2L1 (BAR/IMD domain containing adaptor protein 2 like 1)
- LASP1 (LIM and SH3 protein 1)
- CD164 (CD164 molecule)
- ZNFX1 (zinc finger NFX1-type containing 1)
- DSG2 (desmoglein 2)
- ANXA2 (annexin A2)
- CLIP1 (CAP-Gly domain containing linker protein 1)
- GSK3B (glycogen synthase kinase 3 beta)
- ADGRG6 (adhesion G protein-coupled receptor G6)
- SAMD4A (sterile alpha motif domain containing 4A)
- FNDC3A (fibronectin type III domain containing 3A)
- PRR11 (proline rich 11)

Gene set: Epirubicin (hydrochloride)_BT-474
Epirubicin (hydrochloride) perturbation in BT-474 cell line (Tahoe Therapeutics)
